Organism: Homo sapiens
Source: Enrichr library LINCS L1000 Chem Pert
Set type: genes differentially expressed after treatment with a drug or compound
Resource: https://clue.io/

Up-regulated or higher (35):
AKT1, CALD1, CDC45, CES2, ADCYAP1, CALU, TIPARP, AURKA, GBE1, NOTCH1, DDR2, EHMT1, ERG28, HIP1R, SKIC2, CFH, NUS1P3, TP53BP1, CCL5, GRIN2A, INTS3, GULP1, SGF29, ATN1, TRIM13,
DPM2, ETS2, ACTL8, ETHE1, UBE2J1, DHTKD1, AQP5, HFE, RECK, CASP6

Down-regulated or lower (26):
ADGRE3 ARL1 ATP2B3 ATP8B4 CENPC CNOT4 EED EML3 FRS3 FZD7 GUCY1A2 HBS1L HTR2C HTR3A HTR5A IKBKE IMPG1 ITGB3BP KNOP1 NPAS1 PPP2R5B PPP2R5C PPP4C TALDO1 TANC2
WASHC3

Gene set: CPC014 VCAP 6H-BRD-K40175214-10.0
